Gene list: IMPACT
Species: Homo sapiens
Database: Harmonizome dataset CM4AI KOLF21J CRISPRi Gene Perturbation Atlas
Description: impact RWD domain protein.  (NCBI Entrez Gene Database, 55364)
Set type: gene perturbation
Association: gene-gene perturbation associations by differential expression of gene A following perturbation of gene B
Measurement: gene expression by RNA-seq

Increased expression (218):
AGTR1, ZNF467, HES5, SSTR1, TM4SF20, MYBPC3, RRAD, DSG3, TNFSF10, TNNI1, UGT1A8, MUC6, LY86, VTN, CHRND, OR52H1, ENTHD1, OR52A5, SPINK4, PRELP, TNFSF13, PBOV1, GPR22, IL2RG, TRPC5OS,
SPHK1, RNF39, MAS1, KCNU1, FGF3, PODN, HBM, DLX4, FABP12, ADAD2, REN, SLC39A5, SLC5A11, C3orf22, PRODH, FSCN2, TTLL8, GPR78, PNMA6F, ZAR1, LTB4R2, CLDN16, MYH7, TAF9B, CEACAM5,
SLC2A2, APOBEC3A, PCDHGA9, STING1, CALHM5, NHERF4, C1orf232, LOC124903372, SPAAR, FYB2, MAJIN, TMEM270, SPDYE9, C1QTNF9B, FCMR, FASTKD1, ZIC4, TMCO2, SLPI, LRTM3, RHOXF2, NKX2-4, RAB41, KLHL34, OR11A1,
DEPDC4, TLR7, OSTN, SOAT2, GDF9, GPR132, PABPC1L2B, FAM131C, NR0B1, TBX3, PLVAP, TPO, CNTF, MAP3K19, FOSB, ANKRD62, KLF1, DMTN, DNAJC22, MAPK11, KLF4, IL36R, TBXA2R, C9orf57, MC5R,
SHISA8, ZMYND10, CXCR6, FCN1, OXGR1, EDN1, CALCRL, CERKL, ADGRA1, LRCOL1, OR2T12, KCNC2, KCNS1, GNG8, FCN3, CTAGE9, OR5H15, PRR23B, SEC14L3, WFDC10A, SERPINB5, IL26, CPN2, GJB6, GBX2,
MS4A12, SFTA2, ISLR2, WFDC13, GOLGA8H, LY6G6C, TMEM184A, ITGAM, NR2F2, DLX3, SLC38A3, GDPD3, KISS1, LY6G5C, TMEM156, ALS2CL, TEX35, MMP13, SOST, ITGB2, TCN1, CHRNA6, PTPN20, ZBTB16, SLC5A4,
PTPRB, KLF6, POU3F1, RIOK3, DOHH, TMEM214, WARS2, ICA1, FSAF1, COL25A1, ZNF100, PSMD9, ZNF329, MAD2L2, PHYH, STT3A, PSIP1, PPM1B, HOMER3, MLX, IDE, MYOM1, TCF7, CENPO, RAB7A,
ZFP82, FZD6, CMTM4, EBF4, POPDC2, GSE1, NDUFA1, PIGL, GUCY1A1, TMEM178B, ADGRG2, SMIM11, TNKS, EFNA2, ISM1, IREB2, GDE1, SEC61G, NUP98, APPBP2, HMGXB3, FAM53A, SLC38A1, TMEM44, NUP37,
AP1S2, CRY1, LEFTY2, ZNG1F, CIMAP3, GAL3ST1, RNF2, ASB16, BEST1, TAF1A, SF3B3, LGALS7B, TNMD, PTGER3, RANBP3L, ENPP4, SULT6B1, KCNQ3

Decreased expression (85):
- PLA2G4B (phospholipase A2 group IVB)
- MRPL51 (mitochondrial ribosomal protein L51)
- FLYWCH2 (FLYWCH family member 2)
- RNF10 (ring finger protein 10)
- PCDHA4 (protocadherin alpha 4)
- MAFA (MAF bZIP transcription factor A)
- SGK2 (serum/glucocorticoid regulated kinase 2)
- TOR2A (torsin family 2 member A)
- H3C11 (H3 clustered histone 11)
- BNIP2 (BCL2 interacting protein 2)
- TBC1D3L (TBC1 domain family member 3L)
- IRF2-DT (IRF2 divergent transcript)
- TWIST1 (twist family bHLH transcription factor 1)
- ASCL2 (achaete-scute family bHLH transcription factor 2)
- LPO (lactoperoxidase)
- SNPH (syntaphilin)
- SFTPB (surfactant protein B)
- UNC93A (unc-93 homolog A)
- GDF6 (growth differentiation factor 6)
- FAM43B (family with sequence similarity 43 member B)
- PCDHB10 (protocadherin beta 10)
- EGFLAM (EGF like, fibronectin type III and laminin G domains)
- SLC46A3 (solute carrier family 46 member 3)
- S100A2 (S100 calcium binding protein A2)
- HAS1 (hyaluronan synthase 1)
- TMEM88 (transmembrane protein 88)
- EMP1 (epithelial membrane protein 1)
- POTEF (POTE ankyrin domain family member F)
- CYP4Z1 (cytochrome P450 family 4 subfamily Z member 1)
- ANKRD55 (ankyrin repeat domain 55)
- LRRC38 (leucine rich repeat containing 38)
- AMN (amnion associated transmembrane protein)
- PLGLB2 (plasminogen like B2)
- PPIL1 (peptidylprolyl isomerase like 1)
- DPP8 (dipeptidyl peptidase 8)
- DCST2 (DC-STAMP domain containing 2)
- IL11 (interleukin 11)
- PCDH9 (protocadherin 9)
- METTL25B (methyltransferase like 25B)
- RAD51C (RAD51 paralog C)
- C2CD4C (C2 calcium dependent domain containing 4C)
- POLR2M (RNA polymerase II subunit M)
- SDHAF1 (succinate dehydrogenase complex assembly factor 1)
- CNDP2 (carnosine dipeptidase 2)
- TIMP2 (TIMP metallopeptidase inhibitor 2)
- RPSA (ribosomal protein SA)
- ZSCAN5A (zinc finger and SCAN domain containing 5A)
- FHAD1 (forkhead associated phosphopeptide binding domain 1)
- S100A10 (S100 calcium binding protein A10)
- SGCD (sarcoglycan delta)
- UBIAD1 (UbiA prenyltransferase domain containing 1)
- CPTP (ceramide-1-phosphate transfer protein)
- PTGES3L (prostaglandin E synthase 3 like)
- PLK2 (polo like kinase 2)
- ELMOD1 (ELMO domain containing 1)
- EPRS1 (glutamyl-prolyl-tRNA synthetase 1)
- FAM186B (family with sequence similarity 186 member B)
- PVALEF (parvalbumin like EF-hand containing)
- LBP (lipopolysaccharide binding protein)
- NME8 (NME/NM23 family member 8)
- CYTH1 (cytohesin 1)
- DYNC1I2 (dynein cytoplasmic 1 intermediate chain 2)
- GLYATL2 (glycine-N-acyltransferase like 2)
- AUP1 (AUP1 lipid droplet regulating VLDL assembly factor)
- PM20D2 (peptidase M20 domain containing 2)
- EID1 (EP300 interacting inhibitor of differentiation 1)
- LMBRD2 (LMBR1 domain containing 2)
- CSTF2 (cleavage stimulation factor subunit 2)
- CLN8 (CLN8 transmembrane ER and ERGIC protein)
- LINGO2 (leucine rich repeat and Ig domain containing 2)
- TRIM13 (tripartite motif containing 13)
- OSCAR (osteoclast associated Ig-like receptor)
- IMPACT (impact RWD domain protein)
- FGFBP3 (fibroblast growth factor binding protein 3)
- TMEM208 (transmembrane protein 208)
- PIP4P1 (phosphatidylinositol-4,5-bisphosphate 4-phosphatase 1)
- C1QTNF4 (C1q and TNF related 4)
- IQANK1 (IQ motif and ankyrin repeat containing 1)
- HPGD (15-hydroxyprostaglandin dehydrogenase)
- PAK4 (p21 (RAC1) activated kinase 4)
- TRIM5 (tripartite motif containing 5)
- MYL7 (myosin light chain 7)
- SNCB (synuclein beta)
- PSMB2 (proteasome 20S subunit beta 2)
- RRP9 (ribosomal RNA processing 9, U3 small nucleolar RNA binding protein)
